Organism: Homo sapiens
Source: Harmonizome dataset NIBR DRUG-seq U2OS MoA Box Gene Expression Profiles
Set type: drug perturbation
Association: gene-drug perturbation associations by differential expression of gene following drug perturbation
Measurement: gene expression by RNA-seq

Increased expression (13):
- UQCRQ (ubiquinol-cytochrome c reductase complex III subunit VII)
- RPS15A (ribosomal protein S15a)
- DHRS2 (dehydrogenase/reductase 2)
- MYL2 (myosin light chain 2)
- CALU (calumenin)
- PLD6 (phospholipase D family member 6)
- SCGB1A1 (secretoglobin family 1A member 1)
- TMEM258 (transmembrane protein 258)
- DDTL (D-dopachrome tautomerase like)
- GSTO1 (glutathione S-transferase omega 1)
- TMSB10 (thymosin beta 10)
- LGALS3BP (galectin 3 binding protein)
- NLGN3 (neuroligin 3)

Decreased expression (22):
- RPS7 (ribosomal protein S7)
- LRRC41 (leucine rich repeat containing 41)
- IRF2BP2 (interferon regulatory factor 2 binding protein 2)
- SHMT1 (serine hydroxymethyltransferase 1)
- PLPBP (pyridoxal phosphate binding protein)
- PICK1 (protein interacting with PRKCA 1)
- SEC14L2 (SEC14 like lipid binding 2)
- CDC42BPB (CDC42 binding protein kinase beta)
- GADD45B (growth arrest and DNA damage inducible beta)
- TSEN34 (tRNA splicing endonuclease subunit 34)
- PDLIM7 (PDZ and LIM domain 7)
- DHX38 (DEAH-box helicase 38)
- CARD10 (caspase recruitment domain family member 10)
- ARFIP2 (ARF interacting protein 2)
- EDARADD (EDAR associated via death domain)
- ARF3 (ARF GTPase 3)
- BLMH (bleomycin hydrolase)
- NLRP4 (NLR family pyrin domain containing 4)
- PSMF1 (proteasome inhibitor subunit 1)
- PXDN (peroxidasin)
- SURF4 (surfeit 4)
- PPP2R1A (protein phosphatase 2 scaffold subunit Aalpha)

Set: BE-37-IC77_1uM
Dose=1uM, Oleanolic Acid, G-Protein Coupled Bile Acid Receptor 1 Agonists;Protein Tyrosine Phosphatase PTP-1B Inhibitors;LDL Antioxidants;Insulin Secretagogues;Secretory Phospholipase A2 (sPLA2) Inhibitors targeting PLA2G2A, PTPN1, PTPN2, AKR1B10, GPBAR1 (Novartis, 10494)
Link: https://pubchem.ncbi.nlm.nih.gov/compound/10494
